Organism: Homo sapiens
Source: Harmonizome dataset Tahoe Therapeutics Tahoe 100M Perturbation Atlas
Set type: drug perturbation
Association: gene-drug perturbation associations by differential expression of gene following drug perturbation
Measurement: gene expression by RNA-seq

Increased expression (100):
AKAP12, FN1, DCBLD2, RPS8, HSP90AB1, ENO1, TIMP1, PLIN2, IGFBP1, CCL20, RPL37A, FNDC3B, AHSG, FAT1, SPTBN1, TF, RPL23, RPS6, GBE1, TMSB10, HSPA5, APLP2, CANX, GAPDH, IGF2BP2,
SEC31A, HMGA1, AFDN, TOP1, APOA2, HSPD1, EEF2, SCD, ATXN1, RPL26, RPS14, HOOK2, RPS17, BIRC6, SVIL, ROBO1, FHIP1A, DTNA, HSP90B1, RPL31, RACK1, EEF1G, SBF2, EXT1, RPS12,
EEF1A1, INSIG2, RPL34, HIVEP2, TNFAIP3, FBF1, ERO1A, ZNF292, MAP4K3, PRRC2C, ACSL5, ESYT2, ATP2B1, HNRNPA2B1, TRIO, CAMTA1, LRRTM4, RPL5, ACTG1, FTH1, WDR45B, YWHAE, TM4SF1, MAP3K2, TPM4,
RPS6KA3, RPL35A, RPLP0, UBA6, ARHGAP26, PPP1R15A, SRPK1, GMDS, ANXA5, KIF5B, P4HB, PANK3, PTK2, RALGAPA2, PHF3, EIF3A, IRF2BP2, HLF, RTN4, PSMD14, RPLP1, AGAP1, RNF19A, PTPRF, TNS1

Decreased expression (100):
- IGF2 (insulin like growth factor 2)
- SERPINE1 (serpin family E member 1)
- APOB (apolipoprotein B)
- PLCB1 (phospholipase C beta 1)
- ERRFI1 (ERBB receptor feedback inhibitor 1)
- GPC6 (glypican 6)
- C3 (complement C3)
- RERE (arginine-glutamic acid dipeptide repeats)
- EHBP1 (EH domain binding protein 1)
- PABPC1 (poly(A) binding protein cytoplasmic 1)
- TNFSF14 (TNF superfamily member 14)
- MAML2 (mastermind like transcriptional coactivator 2)
- RBM39 (RNA binding motif protein 39)
- VCL (vinculin)
- SMAD3 (SMAD family member 3)
- DST (dystonin)
- ITIH2 (inter-alpha-trypsin inhibitor heavy chain 2)
- SAMD4A (sterile alpha motif domain containing 4A)
- PDGFB (platelet derived growth factor subunit B)
- SDC4 (syndecan 4)
- ZBTB20 (zinc finger and BTB domain containing 20)
- NRIP1 (nuclear receptor interacting protein 1)
- MAGI2 (membrane associated guanylate kinase, WW and PDZ domain containing 2)
- SELENOP (selenoprotein P)
- GPATCH8 (G-patch domain containing 8)
- PRKCA (protein kinase C alpha)
- DNAH17 (dynein axonemal heavy chain 17)
- FRMD5 (FERM domain containing 5)
- ITPR2 (inositol 1,4,5-trisphosphate receptor type 2)
- TRIM26 (tripartite motif containing 26)
- FARP1 (FERM, ARH/RhoGEF and pleckstrin domain protein 1)
- USP34 (ubiquitin specific peptidase 34)
- TRIP12 (thyroid hormone receptor interactor 12)
- STAU1 (staufen double-stranded RNA binding protein 1)
- DLC1 (DLC1 Rho GTPase activating protein)
- MAGI3 (membrane associated guanylate kinase, WW and PDZ domain containing 3)
- EEPD1 (endonuclease/exonuclease/phosphatase family domain containing 1)
- LCOR (ligand dependent nuclear receptor corepressor)
- LCN2 (lipocalin 2)
- UBE2D2 (ubiquitin conjugating enzyme E2 D2)
- PTPRM (protein tyrosine phosphatase receptor type M)
- CNKSR3 (CNKSR family member 3)
- RPS2 (ribosomal protein S2)
- RIGI (RNA sensor RIG-I)
- MBNL3 (muscleblind like splicing regulator 3)
- PDLIM5 (PDZ and LIM domain 5)
- PEG10 (paternally expressed 10)
- DIP2B (DIP2 acetate--CoA ligase B (putative))
- ADIPOR2 (adiponectin receptor 2)
- KTN1 (kinectin 1)
- ROCK2 (Rho associated coiled-coil containing protein kinase 2)
- DHRS2 (dehydrogenase/reductase 2)
- BABAM2 (BRISC and BRCA1 A complex member 2)
- TMEM123 (transmembrane protein 123)
- ARL15 (ARF like GTPase 15)
- PTPRN2 (protein tyrosine phosphatase receptor type N2)
- SMARCC1 (SWI/SNF related BAF chromatin remodeling complex subunit C1)
- ACYP2 (acylphosphatase 2)
- ZFHX3 (zinc finger homeobox 3)
- NPAS2 (neuronal PAS domain protein 2)
- ACTN4 (actinin alpha 4)
- SLC2A14 (solute carrier family 2 member 14)
- PCSK6 (proprotein convertase subtilisin/kexin type 6)
- TNS3 (tensin 3)
- CMIP (c-Maf inducing protein)
- BMPR2 (bone morphogenetic protein receptor type 2)
- NABP1 (nucleic acid binding protein 1)
- ITCH (itchy E3 ubiquitin protein ligase)
- DOCK4 (dedicator of cytokinesis 4)
- ITGAV (integrin subunit alpha V)
- NSUN6 (NOP2/Sun RNA methyltransferase 6)
- GNAS (GNAS complex locus)
- B4GALT5 (beta-1,4-galactosyltransferase 5)
- NKD1 (NKD inhibitor of Wnt signaling pathway 1)
- FRAS1 (Fraser extracellular matrix complex subunit 1)
- CSNK1A1 (casein kinase 1 alpha 1)
- ITGB5 (integrin subunit beta 5)
- HUWE1 (HECT, UBA and WWE domain containing E3 ubiquitin protein ligase 1)
- CTDSPL (CTD small phosphatase like)
- IMMP2L (inner mitochondrial membrane peptidase subunit 2)
- SCN9A (sodium voltage-gated channel alpha subunit 9)
- CAPZB (capping actin protein of muscle Z-line subunit beta)
- FCHSD2 (FCH and double SH3 domains 2)
- BCL2L1 (BCL2 like 1)
- ARHGEF28 (Rho guanine nucleotide exchange factor 28)
- FGA (fibrinogen alpha chain)
- EIF4G2 (eukaryotic translation initiation factor 4 gamma 2)
- MYH9 (myosin heavy chain 9)
- MAPK8 (mitogen-activated protein kinase 8)
- RNF213 (ring finger protein 213)
- TBC1D22A (TBC1 domain family member 22A)
- XPR1 (xenotropic and polytropic retrovirus receptor 1)
- ARPP19 (cAMP regulated phosphoprotein 19)
- EML4 (EMAP like 4)
- NSD3 (nuclear receptor binding SET domain protein 3)
- SPATS2L (spermatogenesis associated serine rich 2 like)
- SOS1 (SOS Ras/Rac guanine nucleotide exchange factor 1)
- SERINC3 (serine incorporator 3)
- SPIDR (scaffold protein involved in DNA repair)
- OSBPL10 (oxysterol binding protein like 10)

Set: Pravastatin (sodium)_HepG2/C3A
Pravastatin (sodium) perturbation in HepG2/C3A cell line (Tahoe Therapeutics)
